Organism: Homo sapiens
Source: Enrichr library LINCS L1000 Chem Pert
Set type: genes differentially expressed after treatment with a drug or compound
Resource: https://clue.io/

Up-regulated or higher (18):
ASIC2, SPAG7, XBP1, ARID5B, MELK, SORBS3, ASRGL1, NOTCH1, MAN2B1, APOE, DNAH6, SYK, BAIAP2, HSPH1, HOMER2, ADH5, JUN, SLC27A3

Down-regulated or lower (13):
- IL12A (interleukin 12A)
- GUCY1B2 (guanylate cyclase 1 soluble subunit beta 2 (pseudogene))
- IFNA14 (interferon alpha 14)
- GUCY1B1 (guanylate cyclase 1 soluble subunit beta 1)
- EED (embryonic ectoderm development)
- IKBKB (inhibitor of nuclear factor kappa B kinase subunit beta)
- DCSTAMP (dendrocyte expressed seven transmembrane protein)
- CTTN (cortactin)
- CDKN1B (cyclin dependent kinase inhibitor 1B)
- ELK4 (ETS transcription factor ELK4)
- DLEC1 (DLEC1 cilia and flagella associated protein)
- JAK1 (Janus kinase 1)
- IKBKE (inhibitor of nuclear factor kappa B kinase subunit epsilon)

Set: CPC014 VCAP 6H-c3930-10.0
